# LRRC73

Organism: Homo sapiens
Source: Harmonizome dataset CM4AI KOLF21J CRISPRi Gene Perturbation Atlas
Set type: gene perturbation
Association: gene-gene perturbation associations by differential expression of gene A following perturbation of gene B
Measurement: gene expression by RNA-seq

leucine rich repeat containing 73 (NCBI Entrez Gene Database, 221424)

Increased expression (267):
IFI16 LCN2 F11 LCN15 DCDC2 PTPN3 OR6A2 MCHR1 TRPM2 GOLGA6C TMEM86B CASS4 WDR93 CSF1 PIRT NOX1 CYP27B1 KCNK9 IQCN B3GNT3 VWC2L SLC36A3 FOXA2 SLC5A1 PCDHB9
INHBB TM4SF20 COLEC10 PCDHB6 UTS2 IZUMO3 SERPINA11 TMEM176B INSM2 NXPH4 MYO1A GAL NDST4 ZNF662 OSR2 OR2AG2 DMRTC1B DPPA3 SOWAHB COPZ2 HBZ MPL GALR2 RSPH1 LVRN
HIC1 FGF7 PSCA OR52B6 DSG3 ARHGAP36 HSD3B7 BHLHE40 NFAM1 MUSK CCDC85C TRPV3 SNPH FSCN2 RGPD3 PRSS22 SLC6A18 SPEGNB TAFA3 PLPP4 RTL9 DEPP1 TMEM271 CFAP65 PIMREG
GBP4 GBP6 GPX5 CLDN16 DIPK1C TMEM273 CATSPERZ DPEP2NB CPNE8-AS1 PRRT1B SRARP RAMACL H3C14 EZHIP CFAP299 STPG3 SEPTIN12 GSTT4 HTRA3 RHCG KRT80 HPR NXPE2 ITK CFAP99
PTPRC NKX2-6 SECTM1 COX7A1 ATP13A4 SLC22A11 NTRK1 MIA C1QL2 ATP2B3 JADE3 FOXN4 LMNTD2 ABCC12 BDKRB1 UGT2B7 C15orf62 ABCA9 CNTN6 MOV10L1 SHC4 TSSK4 RNASE11 BCO1 PCDHGB1
KLK11 ZNF366 NPIPB15 LENEP KRT17 ADAM7 PAG1 ARL13A TOPAZ1 PDGFRL SCNN1B PRAM1 AGAP2 HMGB4 SLC7A3 FOXRED1 CCL25 CDHR5 NANOGNB WFDC8 CTAGE9 CXCR4 LAIR1 UBQLNL POF1B
CST7 DRD3 DRD5 NLRC3 IGFBP7 OR52K1 MUC17 GNA15 TBC1D10C CHRM4 RNF222 OR5A1 GPR149 DNAH8 OXER1 GGN PPP1R27 STOML3 SMPD1 ZNF648 GOLGA8N SPINT4 ITGAD CH25H TMEM52B
ITGAM FXYD3 TGM6 TTC36 ALLC FGF17 LGALS12 MYADML2 TRPM8 MLC1 RASA4 TICAM1 AGBL4 MAPK8IP2 POU4F1 SLC25A25 FAM229A DEF6 DPPA2 GRK3 PHKG2 ABCA12 BMP8A VENTX LY6G5C
ZNF492 PIEZO2 SCML2 ATP6V1G2 TOR1B IPO7 ZNF12 EPSTI1 RIF1 EVC2 SCT CREBL2 CEBPA S100B SRD5A1 PSTPIP1 RGCC YY2 P2RX5 GID8 PLAC1 ZNF112 ADGRL4 ITGB1 CDYL
TMEM205 PRP4K ELOVL5 TSPEAR TMEM209 CNTROB WDR4 RNF5 VASN NFE2 ZNF217 CHST2 ACKR3 PKNOX1 SLC71A2 TBC1D25 CKS2 OSER1 ID4 FDXR PNPLA3 POLR3D LITAF ITSN1 SHISA5
SPRED2 FHL1 PGPEP1 CCDC33 ACTN2 CCND3 INTS14 GAL3ST1 CRNKL1 UBALD1 PNMA6A ENTREP3 E2F5 UNG ZZEF1 ZNF181 LSG1

Decreased expression (104):
- CXCL14 (C-X-C motif chemokine ligand 14)
- CRB3 (crumbs cell polarity complex component 3)
- DNAAF19 (dynein axonemal assembly factor 19)
- SCARF1 (scavenger receptor class F member 1)
- ZNF584 (zinc finger protein 584)
- C19orf84 (chromosome 19 open reading frame 84)
- PTPN7 (protein tyrosine phosphatase non-receptor type 7)
- ABCG4 (ATP binding cassette subfamily G member 4)
- TPM2 (tropomyosin 2)
- LRRIQ4 (leucine rich repeats and IQ motif containing 4)
- HMX2 (H6 family homeobox 2)
- NECTIN4 (nectin cell adhesion molecule 4)
- ABCC8 (ATP binding cassette subfamily C member 8)
- DHRS2 (dehydrogenase/reductase 2)
- OTX1 (orthodenticle homeobox 1)
- PADI3 (peptidyl arginine deiminase 3)
- TRPV2 (transient receptor potential cation channel subfamily V member 2)
- TNFAIP3 (TNF alpha induced protein 3)
- CA1 (carbonic anhydrase 1)
- FAM186B (family with sequence similarity 186 member B)
- SCART1 (scavenger receptor family member expressed on T cells 1)
- PCDHGC3 (protocadherin gamma subfamily C, 3)
- CD72 (CD72 molecule)
- DCAF4L1 (DDB1 and CUL4 associated factor 4 like 1)
- WDR64 (WD repeat domain 64)
- OR2B6 (olfactory receptor family 2 subfamily B member 6)
- NME5 (NME/NM23 family member 5)
- APOBEC4 (apolipoprotein B mRNA editing enzyme catalytic polypeptide like 4)
- LMO1 (LIM domain only 1)
- PTH2 (parathyroid hormone 2)
- RERGL (RERG like)
- AFG2A (AAA ATPase AFG2A)
- TMEM242 (transmembrane protein 242)
- HRH1 (histamine receptor H1)
- S100A14 (S100 calcium binding protein A14)
- ANKRD63 (ankyrin repeat domain 63)
- MARF1 (meiosis regulator and mRNA stability factor 1)
- JAML (junction adhesion molecule like)
- GNGT2 (G protein subunit gamma transducin 2)
- RPS20 (ribosomal protein S20)
- EBF4 (EBF transcription factor 4)
- QRFP (pyroglutamylated RFamide peptide)
- INSL6 (insulin like 6)
- NPM2 (nucleophosmin/nucleoplasmin 2)
- DAND5 (DAN domain BMP antagonist family member 5)
- LIF (LIF interleukin 6 family cytokine)
- CMKLR2 (chemerin chemokine-like receptor 2)
- SAXO5 (stabilizer of axonemal microtubules 5)
- LRRC32 (leucine rich repeat containing 32)
- RPL21 (ribosomal protein L21)
- ABRAXAS1 (abraxas 1, BRCA1 A complex subunit)
- C1orf216 (chromosome 1 open reading frame 216)
- ARFIP1 (ARF interacting protein 1)
- HIP1R (huntingtin interacting protein 1 related)
- KLHDC8B (kelch domain containing 8B)
- FUT4 (fucosyltransferase 4)
- TEFM (transcription elongation factor, mitochondrial)
- CERS4 (ceramide synthase 4)
- WASHC2A (WASH complex subunit 2A)
- PTPMT1 (protein tyrosine phosphatase mitochondrial 1)
- PEX11B (peroxisomal biogenesis factor 11 beta)
- INHBA (inhibin subunit beta A)
- RBFOX2 (RNA binding fox-1 homolog 2)
- ZMYM6 (zinc finger MYM-type containing 6)
- FAM216A (family with sequence similarity 216 member A)
- CPQ (carboxypeptidase Q)
- TOP2B (DNA topoisomerase II beta)
- SORCS1 (sortilin related VPS10 domain containing receptor 1)
- PSMA7 (proteasome 20S subunit alpha 7)
- NME4 (NME/NM23 nucleoside diphosphate kinase 4)
- CAVIN3 (caveolae associated protein 3)
- RPL36AL (ribosomal protein L36a like)
- MRNIP (MRN complex interacting protein)
- PI4K2A (phosphatidylinositol 4-kinase type 2 alpha)
- THAP12 (THAP domain containing 12)
- GCSH (glycine cleavage system protein H)
- CTDNEP1 (CTD nuclear envelope phosphatase 1)
- MLIP (muscular LMNA interacting protein)
- CFAP126 (cilia and flagella associated protein 126)
- TMEM236 (transmembrane protein 236)
- HSD17B8 (hydroxysteroid 17-beta dehydrogenase 8)
- PLXDC2 (plexin domain containing 2)
- PUDP (pseudouridine 5'-phosphatase)
- TOX4 (TOX high mobility group box family member 4)
- ARHGAP5 (Rho GTPase activating protein 5)
- RABL6 (RAB, member RAS oncogene family like 6)
- NDUFC2 (NADH:ubiquinone oxidoreductase subunit C2)
- BPHL (biphenyl hydrolase like)
- EIF4A3 (eukaryotic translation initiation factor 4A3)
- CHRNA5 (cholinergic receptor nicotinic alpha 5 subunit)
- TMEM50A (transmembrane protein 50A)
- CLCC1 (chloride channel CLIC like 1)
- GMIP (GEM interacting protein)
- PPP1R42 (protein phosphatase 1 regulatory subunit 42)
- CC2D1A (coiled-coil and C2 domain containing 1A)
- SOHLH2 (spermatogenesis and oogenesis specific basic helix-loop-helix 2)
- MED7 (mediator complex subunit 7)
- MAD2L2 (mitotic arrest deficient 2 like 2)
- NUDT2 (nudix hydrolase 2)
- ZNF418 (zinc finger protein 418)
- HTR1D (5-hydroxytryptamine receptor 1D)
- B4GALT3 (beta-1,4-galactosyltransferase 3)
- DNHD1 (dynein heavy chain domain 1)
- SH3BGRL (SH3 domain binding glutamate rich protein like)
